ADCY2
Homo sapiens, Harmonizome dataset LINCS L1000 CMAP CRISPR Knockout Consensus Signatures

adenylate cyclase 2 (brain). This gene encodes a member of the family of adenylate cyclases, which are membrane-associated enzymes that catalyze the formation of the secondary messenger cyclic adenosine monophosphate (cAMP). This enzyme is insensitive to Ca(2+)/calmodulin, and is stimulated by the G protein beta and gamma subunit complex. [provided by RefSeq, Jul 2008] (NCBI Entrez Gene Database, 108)

Link: https://ncbi.nlm.nih.gov/gene/108
Set type: gene perturbation
Association: gene-gene associations by differential expression of gene A following perturbation of gene B
Measurement: gene expression by L1000 assay

Increased expression (250):
DNAJA3, SLPI, CA2, LAMP3, DAXX, TACSTD2, KLK10, ANXA1, KRT14, STC2, SPRR2B, DEFB1, S100P, PI3, HSPD1, IFI27, ADIRF, SPRR3, NOLC1, FABP5, S100A7, AQP3, RGCC, REEP5, ALCAM,
ADD3, LMO2, LCP1, CLDN10, SPRR1A, KRT5, SORL1, SPRR1B, SERPINB5, GATM, GPM6B, ATF3, UBE2B, AREG, ID3, CSTA, HEY1, HOPX, FABP7, MAP1LC3B, DSG3, SCEL, SLC2A10, PSAT1, CHAC1,
BCAT1, TSPAN8, BTG3, SLC38A2, CXCL8, HAL, IL1R2, MT1HL1, TSPAN3, STOM, DNAJB9, CHPT1, DHRS2, MRPL18, RAPGEF2, AQP1, RPS26, RBM34, ATP5PD, RSL1D1, EIF5, DDX21, KLK8, YIPF6, KRT1,
FGFR3, MXI1, PIGP, DKK1, MRPS16, ATP6V1C1, WIPI1, NUDT9, MCL1, PELI1, TFRC, PITX3, MPO, ITGA6, KLK7, IPO7, PTPRZ1, TOMM20, SCRG1, ABLIM1, TAF1D, SERPINB1, ATF6, RHCG, TRAM1,
PMAIP1, ID1, EZR, JPT1, CARHSP1, TSPAN31, ID4, RAPGEF5, EMP2, NDC1, FOXO1, AVPI1, HERPUD1, HECA, RNF167, CCDC6, NGRN, LGALS3, CNOT4, ATP6V1H, UQCRH, BAMBI, ALDH18A1, CXADR, TUBA4A,
LY75, KRT17, SIRT3, CANX, RIPK2, ATP6V1G1, SAP30, IER3, KLF5, GHITM, AZIN1, ZC3H7A, DSG1, MFAP3L, ABI2, GABPB1, MAGED2, FOXC1, GOLT1B, MYO1C, ELANE, CHN1, CDKN1B, SLC30A1, MT1H,
RAB1A, MBD1, GRB7, SNHG32, TGFBR2, MID1IP1, ELF1, KCNJ15, AKAP8, ARG1, STON1, DAZAP2, HSPA4, CLC, DDB2, GABARAPL2, PDE4B, ARL1, XBP1, MAP4K4, HSPA8, PPP1R16B, MAL, MT1E, DLX2,
SLC18A1, MT2A, CHEK1, TM4SF1, CTTN, RAP1B, VAMP8, COQ10B, SHOC2, ANXA3, IGF2BP2, AHNAK, CAB39, KRT6B, SLC6A14, CRCT1, SOX9, LAMA3, CRK, LY6D, ID2, ALDH5A1, C8orf33, EIF2S3, OXA1L,
EPAS1, USP6NL, TFPI2, NAB1, CSRP2, BTG1, SERPINB2, RAB8B, PRSS21, GYPC, STATH, GOT1, SEL1L, EIF2S2, SAT1, PNO1, NFIL3, MT1G, NUDT4, NDE1, MT1X, AGPS, CD55, RASGRP1, MVP,
GRAMD2B, CD59, PIP4K2C, RASSF2, AFTPH, GSTP1, MICB, IL1R1, TAF12, HSPA2, ATP6V1A, UQCRC2, SGK1, CLIC5, FERMT1, SLC7A1, ARHGEF2, DSC2, CDKN1A, MARCKS, TUBB2A, CHIT1, CHST15, TMEM59, MED6

Decreased expression (249):
TMEM158, PCP4, SERPINF1, AGR2, CXCL9, RRAGA, MS4A6A, FASN, CD320, ENO2, GNA11, PMP22, CNPY3, TLN1, COPS7A, FGL2, ASPN, CDC42EP3, RAPSN, LMNB2, SPOCK1, MMP1, BCHE, GPX3, COL9A2,
MAOA, PDLIM7, COL6A2, TGFB1I1, OLFM4, TBC1D9, SKIC2, PLN, ATP6V0E2, KANK2, MLPH, ALDH3A2, LDOC1, FBN2, RTN1, DEGS1, KRT7, LSR, MTA1, PLOD2, PDLIM3, RBPMS, TPSAB1, DYNLL1, KRT19,
ABHD17A, PLA2G2A, COL4A5, EML3, SPON2, CD14, SMTN, SH3TC1, LYN, CD9, RAMP1, TGFBI, FBLN1, CD163, CILP, DMPK, ABCB6, TRIB2, TARDBP, REG1A, GNAS, DACH1, MAP7, TXLNA, SNRNP70,
SLC25A1, TBCD, POSTN, DES, GRIA2, RERE, REG3A, SLIT2, AEBP1, LGR5, ADAM9, DPYSL2, EFHD2, AKR7A2, ACSL1, CTSK, TRAPPC3, CCDC92, MARCKSL1, AKT1, AURKB, HMG20B, PLEKHO1, BNIP3, DGKZ,
LUC7L3, NVL, TLE2, CROCCP2, P4HTM, NAPA, TM7SF2, PRR7, CCL2, IPO13, PDGFRL, FOXM1, ITGAE, SUB1, GRAMD4, ATG4B, PTPRD, KYNU, ABCA2, PLAAT4, STK25, PTP4A3, SORBS2, CREB1, H2AX,
THBS4, INTS1, HMGB1, LGMN, NINL, INPP5A, LSS, ACADVL, PFN2, CCR1, BAD, SLC29A1, APOD, KCND3, CCR2, KCNN2, MEIS2, PTMS, INSIG1, MICALL2, GCLC, CST3, PRUNE2, LTBP2, NXN,
STK26, ABL1, NKX3-1, SVIL, TAX1BP3, MYH11, LMOD1, MBL2, IDO1, SLC6A8, EHBP1L1, CTPS1, KCNMB1, HMGB3, SIDT1, MAP2K2, LTBP4, PLCB3, ANKRD10, RIN2, CD4, TMEM109, GNG10, GABBR1, SH3GLB2,
CXCL10, ARID1A, LGALS2, SFRP1, G6PD, NUCB1, PDZRN3, FAAH, CEL, ALDH4A1, OGFOD3, CD2, VARS1, KIAA0930, AXL, CDC34, RBCK1, CHKB, TPI1, EFNB2, VTCN1, DPP6, CD8A, DPM3, EPN2,
CLEC7A, RGS5, FADS1, CD1E, FEN1, CPB1, PHF1, ITGA7, PHLDA2, IPO9, ENPP2, S100A4, ESR1, SCPEP1, CXCL11, ATP5F1D, TYMP, PAFAH1B1, MAGEF1, CHRDL1, MCM5, DGCR8, NREP, INSM1, CBX6,
BTBD2, AP2S1, CITED1, OSR2, CLU, AP5M1, FIS1, CD1D, BIRC5, ADCY1, CCL19, TMEM132A, PNKP, GUCY1A1, INPPL1, UBE2S, LBH, APMAP, PRKACB, BCAT2, CTSH, TNFSF13, CDK2AP1, DVL1
